Organism: Homo sapiens
Source: Enrichr library L1000 Kinase and GPCR Perturbations
Set type: genes differentially expressed after knockdown, knockout, mutation or overexpression of the named gene
Resource: https://clue.io/

Up-regulated or higher (300):
ABCA6, ADAM7, ADAMTS7, ADPGK, ADRA2B, ADRB3, AFF1, AGGF1, AGPAT4, AHI1, APC2, ARHGAP28, ARNT, ARPIN, ASH1L, ASIC4, ASMTL-AS1, B3GALT4, BDKRB1, BET1, BFSP2, BICDL1, BMP10, BMP7, BTN2A1,
C6orf47, CABIN1, CALCR, CARTPT, CATSPERG, CCDC87, CCS, CD28, CD6, CD68, CDH15, CDH16, CDK5R2, CDV3, CEACAM21, CFAP410, CFAP46, CHRNA10, CHRNA4, CIZ1, CLDN17, CNOT4, COL11A2, COLEC10, CORT,
CRACDL, CRHR2, CST2, CYP2D6, CYTH4, DDAH2, DENND2A, DLX2, DNAI1, DOCK6, DRD2, DRD5, DTWD1, E2F1, E2F2, EDA, EIF4EBP2, ELAVL3, EPB41, EPB42, EPN1, EPOR, ESR2, EVX1, EXOC5,
EXTL1, FAM182B, FAM76A, FGF23, FGF5, FHOD3, FSCN2, FZD8, FZD9, GAL3ST4, GAS8-AS1, GJA3, GJA5, GLI3, GNAI1, GNG13, GPATCH4, GPR162, GPR35, GPX5, GRB10, GRIP1, GUCA1B, H4C7, HCN4,
HDAC11, HERC2, HES2, HIBCH, HLA-DPA1, HLA-DRB6, HNF4A, HR44, HRAS, HS3ST3B1, IFNA14, IGHA1, IL25, IL4, IRF5, IRS4, JAK3, KCNA1, KCNB2, KCNG2, KCNIP2, KIAA1654, KIAA1661, KIF25-AS1, KIR2DL1,
KLF17P1, KLHL22, KLHL35, KMT2D, KRT19P2, KRTAP4-7, L2HGDH, LCP2, LCT, LILRA5, LILRB1, LINC00652, LINC01558, LLPH, LOC100131825, LOC440792, LRRC3, LTB4R2, LY9, LZTS1, MAMLD1, MAP2K5, MAPK11, MC3R, MEG3,
MFN2, MGAT3, MIR622, MLL4, MMP27, MRPS18C, MSI1, MTARC2, MTNR1A, MUC6, MYH3, MYH7B, NLGN3, NPBWR2, NPR1, NPY4R, NRIP2, NXF2, NXPH3, OCLM, OR12D3, OR2F1, OSBPL2, P2RY2, PARD6B,
PAX1, PAX3, PAX4, PCDHA2, PCDHA3, PCDHA5, PCDHA6, PCDHB11, PCDHB6, PCDHB8, PCDHGA11, PCYT1B, PDE1B, PDGFB, PGCKA1, PHC3, PIP4K2B, PITPNM3, PLCB1, PLCB2, PLEKHA5, PRKCE, PRKD2, PRKG1, PRLR,
PRO2964, PRPF6, PRX, PRY, PSG11, PSG9, PTPN18, PTPRR, RAP2B, RAX, RBM4B, RBMXL2, RCVRN, RFC1, RFC5, RHCE, RNF17, RNF31, RPS2P45, RPS6KA6, RSPH14, SCO2, SCRT1, SDHAP1, SEC14L3,
SENP7, SERPINA5, SGTA, SIGLEC7, SIGLEC8, SIK2, SIKE1, SLC12A4, SLC22A17, SLC25A28, SLC34A1, SLC9A2, SLITRK3, SMAD4, SMPD1, SNN, SNRNP70, SNTB2, SNX11, SOX18, SOX21, SP2, SPMAP2, SRD5A1, STIM1,
STRN, SUV39H2, TACR1, TAF4, TAF9B, TAOK3, TAPT1, TBC1D2B, TBX1, TCAF1, TCF7L2, TEX13A, TEX28, THAP3, THRB, TIAM2, TMEM74B, TP53I3, TPSG1, TRAF6, TREH, TRIM23, TSPO2, TSR3, TSSK1B,
TTC38, TULP1, UNC45A, USP6NL, VDR, VENTX, VN1R1, WIF1, WSCD1, WSCD2, XRCC6, ZC3H15, ZDHHC17, ZNF117, ZNF221, ZNF224, ZNF277, ZNF287, ZNF343, ZNF460, ZNF549, ZNF550, ZNF571, ZNF778, ZNF79

Down-regulated or lower (300):
CCDC82, LPCAT3, RPL15, C5orf15, SPPL2B, DDX47, FKBP2, IARS2, RPL19, PIGC, ZNF574, HDAC7, PAPOLG, TATDN2, ADH5, COX15, RINT1, TIMM10B, PEX11A, KLKB1, SPHK2, PPP4R2, NUFIP1, RPL22, RPS18,
YTHDC2, AUNIP, RPLP0, LOC730227, SNRPC, FAM120A, HKDC1, PBX2, YME1L1, UBN1, PGS1, PAX2, RPL32, USP24, OAZ2, CLSTN3, CTDSPL, MAPK1IP1L, KRTAP5-9, PCMT1, GRIP2, KCNK7, MPDU1, ENSA, MPL,
CIC, SRSF10, GGA3, TUBGCP5, KCNC2, FABP2, NT5M, GSK3A, ERO1A, SLC9A6, TNFRSF21, PLIN2, SLC5A5, SACK1E, ZWILCH, TERF2IP, DR1, LARP4B, SULT4A1, CENPS, KEAP1, SLC16A1, RSL1D1, CCT5, CUTC,
EXO1, ABI1, KDM8, TBC1D10B, LSAMP, PIGV, MTIF2, NCAPH, ASH2L, RAB14, NSL1, CLK4, SMNDC1, RAD54L2, NCBP1, CACNB1, DNAJB12, LRP5L, DUSP13B, RPS3A, NPAS1, MRPL9, OARD1, GLRX3, BORCS8,
POLR2K, HDGFL3, PPP1CC, PYHIN1, PALB2, C2CD5, PLK4, RPS24, EXOG, MRPS14, NCLN, FECH, RPL21, P3H3, RAB3D, ZNF384, VCL, FBXW7, NDC1, PDHX, KBTBD4, CDK20, CCDC51, ING3, VPS33B,
PIGQ, DONSON, PGRMC1, CDC27, SLC30A5, WDR70, AP1S1, DNAJC8, AUP1, NIPSNAP1, LSM14A, COPS8, GALNT1, C5orf22, HEATR3, SUMO1, RPLP1, PCBP3, ERMP1, PMS2P2, DTX2P1-UPK3BP1-PMS2P11, STAT3, STARD8, HERC6, TAAR3P,
MACROD1, CDC7, GIT2, FBXL2, PKMYT1, KPNA4, URB2, FURIN, COX11, KCTD7, YARS2, BANF1, NUBP2, GTF2IRD1, RPL10A, NIPA2, KHDC4, EEF1B2, NDUFA9, CUL2, GFUS, PBK, ATP5PO, RPL41, SARS2,
TRIM37, FHL3, PSG7, AAGAB, PDCD2, DDX19A, ITGB3BP, INTS7, IDE, SLC25A14, RDH8, NR2C1, TMEM63A, FBXO24, TRIT1, CYB5R4, MED27, RPSA, CEBPB, CCDC86, ZNF764, ZDHHC3, GRB2, TFCP2, ZNF197,
EXD2, RFX7, DNA2, CYP2B6, SENP3, ATF7IP, RPS23, SPCS1, EMC3, EIF2B1, STK24, DENND4C, NOL6, RPL23A, FDPS, HOXB2, FGD2, VAMP2, EOGT, APBB1, KIR2DL2, TP53BP2, UCP3, TTBK2, YTHDC1,
TRIM14, GEMIN6, KANK3, GCFC2, KPNA6, ABCC2, DHX57, ZNF710, LRIT1, MRM1, ANXA2P3, HSD17B7, GLDC, FBP2, DAPP1, TUBG2, FAM3A, HMGXB3, SLC15A2, COPS7B, FAM110D, NKRF, PBRM1, HOXB3, ODF1,
QRICH1, GPR31, C6orf15, SCGB2A1, UBAP2, RNGTT, BUB1, CSTPP1, KIF1B, TTC17, CDK11A, PDSS1, SCRIB, CADM4, PSMD5, SMG6, ADGRE3, MTF2, YBX3, C13ORF41, MED4, FARS2, IL18RAP, CAPN7, METTL17,
VIM, CEMP1, ENOSF1, SH3BP4, RPS14, MTPAP, PHTF1, AMBRA1, ELF2, ATP8B2, KRT38, B9D1, CSNK2B, COX5A, LYRM4, ECT2, GABPA, GSPT1, WWOX, ADORA2B, STX17, PPP3CC, FEN1, TM2D1, TGS1

Gene list: GPR160 knockdown 96h A375
